# ZNRF2

Organism: Homo sapiens
Source: CM4AI KOLF21J CRISPRi Gene Perturbation Atlas, Harmonizome

Up-regulated genes (259):
CPA1, ANKRD63, GNG8, APOH, SRGN, VWA7, SLC5A8, ASB15, LAMA4, RAB5C, MDFI, ABI2, DUOXA1, CPNE6, CSRNP3, HBG2, C3orf80, VTN, CD244, DCSTAMP, PIRT, STOML3, TM4SF20, TIMM50, MRPL12,
EDIL3, ALG10B, FBXO39, NOTCH2NLB, STRN, WNT9B, IL17D, GBA3, SLC17A8, GALNT5, SMPD1, SCRT1, ANGPT1, SCGN, GFRA2, HS3ST6, GGT1, TP53TG5, PHOSPHO2, LAIR1, CELF6, OR2A1, MRPL52, FAM177A1, LRIT3,
EDDM3B, GP1BA, TKTL1, VSTM2A, ARMC12, HMGB4, GAL3ST2, VCAM1, KCNK3, SLC22A8, HSPA1L, C5orf15, ZNF503, PDCL2, MUC15, ZIM2, DUSP15, ZACN, C2CD4D, DERPC, RNASEK, TFG, RPS18, PTPN2, TDRD9,
HTR3A, OR10G3, TCOF1, ACP3, HES3, ZCCHC12, DYNC2H1, DIRAS3, UNC93A, PRPH, DEFB131B, NCCRP1, AANAT, LY6L, SPRN, CCNI, OR6B1, PLCL1, U2AF2, H1-8, PPA2, WNT16, CHRM1, CXCL2, POLI,
TMEM132D, CLDN2, ITGB3, PRR18, BMP3, RGPD1, CGB7, TBATA, CDHR5, EIF4A3, PTGS2, CLEC20A, EPCIP, FXYD2, DMRTC1, ADAM2, BCO1, RPL32, FAM216B, METTL21C, ASB13, VAX2, SETSIP, MTARC1, RPL41,
GPR62, SLC7A4, ZNF831, FAR2, FCHO1, PSCA, FCMR, PTGDS, LIMK1, ASAH2, PTGER2, MIF, SNRPB2, RESF1, SLC39A5, TMEM255A, SVOP, DAO, ARGFX, CCDC154, FCER2, PLAAT4, EDN2, OSR2, SLC25A34,
VCX3A, CROCC2, TMEM212, HAUS3, FAM81B, EXOC3L1, ANGPTL8, CD300A, LILRB1, IL22RA1, IMPG1, MGAM, NWD2, CCL27, HNRNPAB, PTTG2, SLC4A1, S100A2, HPRT1, PRELP, CELF3, DSCC1, SLC26A1, AUNIP, TIMM8A,
ALDH3B1, ATG9B, CXCL12, SLC5A1, ALOX15B, OR8D4, CHRNB4, ERVW-1, PDZD2, ANKS4B, DOK7, ACKR3, TTBK1, NRROS, BLOC1S4, PRRT1, SCN10A, MSI1, SCN2B, WDFY4, SPINK14, CST7, PDCD1, AWAT1, MGLL,
FAM178B, NRSN1, ADGB, TIGD3, ZNF580, GIPC3, MYD88, NUPR1, DMTN, C15orf62, CDKN3, TMC2, CIST1, SCUBE1, MID2, KRT81, SPMIP1, MYH6, TG, SPDYE4, CLNK, LOC124903233, DLL4, AHCY, UFSP1,
S100Z, RGCC, SELL, TNMD, OR10A6, HIP1, HKDC1, PLGLB2, ENDOU, AVPR1B, ERAP2, DGAT2L6, WT1, WFIKKN2, CBLIF, CBY2, KLK15, USP39, ATP2B3, CLCA1, TRPM2, SAA2, C2CD4A, IRAG2, CITED1,
TRIM55, UBALD1, RPL13, RPS19, ERCC6L2, ATOX1, CLDN11, CARD18, BARD1
